# PDE6A

Organism: Homo sapiens
Source: Enrichr library LINCS L1000 CRISPR KO Consensus Sigs
Set type: genes differentially expressed after knockdown, knockout, mutation or overexpression of the named gene
Resource: https://maayanlab.cloud/sigcom-lincs/#/Download

Up-regulated or higher (245):
ABCC3, ABCC4, ADAMDEC1, ADI1, AKR1C1, AKR1C2, ALOX5, ANP32E, ANXA3, ARFIP2, ARG1, ARHGEF10, ARNT2, ARPP19, ATP1B3, AUTS2, BACH2, BASP1, BCAT2, BCR, BMP2, BOP1, CA12, CACNA1D, CADM1,
CCL21, CD19, CD22, CD79B, CDA, CDH1, CDH17, CELSR1, CENPE, CFTR, CHD7, CHP1, CHPT1, CHST15, CIAO3, CLC, CLNS1A, CLTB, CNTNAP2, COCH, COL4A3, CPS1, CRISP3, CRLF1, CSF2RB,
CSRP2, CTBP2, CXCL13, CXCL14, CYP1B1, CYP4F3, DDHD2, DDX42, DEFA4, DEFA5, DEGS1, DESI1, DNAJA3, DNASE1L3, DPEP1, E2F2, EDEM1, EFNA5, EFNB2, EIF1AY, EIF2AK3, ENTPD4, EPHB2, EZR, FABP1,
FADS1, FAM168B, FOXJ3, FOXO1, FZD5, GAB2, GAL3ST1, GEM, GJA1, GNA11, GNAS, GPX2, GPX3, GRIA2, GTF2IRD1, HERC2, HLTF, HMCES, HNRNPA3, HNRNPD, HNRNPR, HSD11B2, HSPA2, ICMT, ID1,
ID3, ILF3, ITGAV, ITIH5, JADE1, JAG1, KANK1, KBTBD11, KCNJ16, KDM5D, KIF11, KIF2A, KLK6, KRT16, KRT6A, KRT6B, LARS2, LGR4, LGR5, LIMCH1, LRP4, MAP7, MBNL1, MBOAT2, MCCC1,
MCCC2, MFSD12, MICAL1, MMP12, MSLN, MYB, NAV2, NDRG1, NEBL, NEFM, NOP56, NTS, NUSAP1, NVL, ODC1, OLFM4, OSBPL10, PAEP, PAK1, PAWR, PAX5, PAXBP1, PCNA, PDE10A, PDZD8,
PFKFB3, PFKM, PHIP, PI3, PIK3CB, PLA2G4A, PLAT, PLCB4, PLCE1, PLPP3, PLXNA1, PMP22, POSTN, POU2AF1, PPP1R13B, PPP2R5E, PRG2, PRKCA, PRKD3, PRR7, PTCH1, PTPRK, PUS7, QPCT, RABEP2,
RAP2A, RBM25, RBM8A, RGS5, ROBO1, RPS4Y1, RRP1B, RUBCNL, S100P, SAFB2, SALL1, SAMD4A, SARAF, SCD, SCRIB, SDC1, SEC14L1, SEMA3C, SEPHS1, SETBP1, SHISAL1, SIK1, SLC25A13, SLC2A1, SLC38A1,
SLC3A1, SLC7A1, SLC7A5, SMAD6, SPHK2, SPINK1, SPINT2, SRRT, SRSF4, STAP1, TACC2, TBC1D4, TBX2, TCERG1, TCL1A, TENM3, TKT, TMX4, TNPO2, TNS3, TOP2B, TPD52, TRAF3, TRAF5, TRIM29,
TUBA4A, TUBGCP3, U2SURP, UBE2G1, UCHL1, UGDH, UGT2B17, USP9Y, UTP14A, VPREB3, VPS28, WASHC4, WEE1, WSB1, WWC3, XPNPEP1, ZMIZ1, ZMYM2, ZNF395, ZNF91

Down-regulated or lower (243):
ABCA8, ACTA1, ACTN2, ADA, ADRB2, AHR, AIF1, AKAP12, AKAP7, ALDH1A1, ANXA10, AP1S2, APOBEC3G, APOC1, APOL6, AQP9, ATF3, AZGP1, BCHE, BEX1, C3AR1, CASP1, CASP10, CASP2, CASP4,
CCL8, CCNA1, CCR1, CD14, CD163, CD1B, CD300A, CD86, CD99, CEBPA, CES1, CFB, CFD, CFI, CGRRF1, CHRDL1, CILP, CLEC2B, CLU, CNPY3, COL6A3, COPS7A, COQ8A, CPVL, CRIP1,
CST3, CTSS, CX3CR1, CXCL10, CXCL11, CXCL8, CYBA, DAPK1, DCN, DDX60, DES, DHRS2, DHRS9, DKK1, DLK1, DOK5, DRC9, DSE, DUSP5, EGR2, EIF5A, EMX2, ENPP1, ESR1, EVI2A,
F13A1, FAP, FCER1G, FCGR2B, FCGR2C, FCGRT, FEZ1, FHL1, FN1, FST, G0S2, GIMAP4, GLUL, GOLT1B, GSTA4, GYPC, HERC5, HERC6, HLA-B, HLA-C, HLA-F, HLF, HOXC10, HOXC6, HPSE,
HSD11B1, IFI27, IFI30, IFI35, IFI44, IFI44L, IFI6, IFIH1, IFIT1, IFIT2, IFIT3, IFIT5, IFITM1, IFITM2, IFITM3, IL13RA2, IL1A, INHBA, IRF7, ISG15, ITGA4, ITGB2, ITM2A, JAM2, JPT1,
KDELR3, KIF2C, KLF6, KMO, KRT19, LAIR1, LAMA2, LGALS1, LMO2, LPAR6, LY6E, LY86, LY96, LYZ, MAGEA12, MAGEA3, MAGEA6, MAGEB2, MB, MEA1, MLF1, MS4A4A, MS4A6A, MSR1, MX1,
MX2, MXRA7, MYBPC1, MYL1, MYL2, NEU1, NFKBIE, NKX3-1, NLRP3, NMI, NRIP3, NRN1, NXT2, OAS1, OAS2, OAS3, OASL, OLR1, PDE4DIP, PDGFRL, PDP1, PEG3, PHLDA1, PIP, PLA2G2A,
PLAAT4, PLAC8, PLCB1, PROM1, PTGS2, PTX3, PUDP, RAB11FIP2, RAMP1, RBP1, RBP4, RGS10, RGS4, RNASE1, RNASE6, RNASET2, RPS26, RSAD2, RSL24D1, RTP4, S100A10, SAMD9, SAMHD1, SAMSN1, SCRG1,
SCYL3, SECTM1, SELL, SERPINA3, SERPINB2, SERPINB6, SERPINF1, SH3BGR, SIRT3, SLC15A2, SLC1A1, SLC1A3, SLC2A10, SLN, SPATS2L, SPINK2, SRPX, SRPX2, SSX1, STEAP1, SYT1, TEX10, TF, TFEC, THBS2,
THBS4, TLR2, TLR4, TLR5, TMEM14B, TMOD1, TNFAIP6, TNFSF4, TNNC1, TPM2, TSPAN1, TYROBP, USP18, VCAN, VSIG4, XAF1, ZBTB18, ZFPM2
